CPC014 MCF7 6H-g-201-10.0
Homo sapiens, Enrichr library LINCS L1000 Chem Pert

Set type: genes differentially expressed after treatment with a drug or compound
Resource: https://clue.io/

Up-regulated or higher (3):
AKT3 KCNQ1 ANKRA2

Down-regulated or lower (10):
ATP2A3, DAP, ZNF83, AAGAB, CLCNKB, ZNF821, ERBIN, POU5F1P4, HUNK, GOLGB1
